Set: LJP006 PC3 24H-HG-6-64-01-0.12
Species: Homo sapiens
Database: Enrichr library LINCS L1000 Chem Pert
Set type: genes differentially expressed after treatment with a drug or compound
Resource: https://clue.io/

Up-regulated or higher (37):
AARS1, ABL1, ASNS, ASS1, ATF4, BCAT1, CARS1, CAST, CAV1, CAV2, CEBPB, CHAC1, CNN3, CXCL11, CXCL9, DDIT3, EPHB2, GADD45B, HERPUD1, IARS1, IDO1, KIF20A, ME1, NUPR1, PCK2,
PHGDH, PLAGL1, PSAT1, RARRES1, SLC1A4, SLC7A5, SMC1A, TBL1X, TNC, TRIB3, WARS1, YARS1

Down-regulated or lower (40):
BEX1 CADM1 CCL20 CCP110 CD24 CHN1 CXCL8 CXCR4 DENND1B DSP FGFR2 GPM6B GSTM3 HOXC10 HOXC6 IL1B KRT19 LAMP5 LPL LTF MAGEA3 MAGEA6 MLLT11 NAT1 NFATC3
PI3 PLAC8 PTGS2 S100A8 SCGB1D2 SCGB2A1 SDC2 SLC25A13 SLPI SNAP25 STMN2 TACSTD2 VAV3 VTCN1 WNT5A
